# CPC013 ASC 24H-s1315-10.0

Organism: Homo sapiens
Source: Enrichr library LINCS L1000 Chem Pert
Set type: genes differentially expressed after treatment with a drug or compound
Resource: https://clue.io/

Up-regulated or higher (19):
AFG3L2 ANXA2P1 CAPG CIZ1 CLTA CPOX ENDOU EPS15 FERMT2 GJD2 HUNK HUS1 IGHM NPM1 OGFRL1 PRDM2 SIGLEC8 SPICE1 WASHC3

Down-regulated or lower (46):
ACTB ADCY2 AKIRIN2-AS1 APOE ARHGAP25 ATP5MG BAD BCLAF1 BCR BLCAP CALM1 CCL18 CCL5 CD163 CDKL5 CEP97 CES3 CIB2 CLDN7 COG7 CORO1A CROCC CYLD CYP1A1 DHRS2
DNTTIP2 DUSP3 EHMT1 EIF2B3 ERVMER34-1 GRK3 GRN KAT7 KHDRBS3 KLHL22 MYL9 OXCT1 PIGB PNLIPRP2 PRY RARB REX1BD SH3BP5 SLC5A6 STAT5B TIMM17B
